Organism: Homo sapiens
Source: Enrichr library RNAseq Automatic GEO Signatures Human
Set type: genes differentially expressed between conditions of a GEO RNA-seq study

Up-regulated or higher (250):
PLP1 GALNT10 HADHB CCDC171 SMPD2 EEIG1 CD99L2 AHRR MAGED2 CD82 PRUNE2 PFKM POPDC3 GSTK1 PINK1 PYGB RAPGEF1 PMEL MLPH GAA LAMA5 PPP1R3F SERPINI1 MMP24OS MVP
DNAJC4 ACO2 BLCAP EPAS1 SLC67A1 KRTAP19-1 RUSF1 IPO13 MICAL1 SIAE LAMB2 CALB1 ATP6AP1 METRNL PRDX2 RAB32 MTRNR2L1 CYB5R1 SERPINF1 MLIP DCT NECAB3 POPDC1 GBA2 SCRN1
GPNMB DIPK1B PAQR8 TOM1 NDRG2 TMEM86A DEXI HSD17B14 SLC6A8 GYS1 RETREG2 ACAD10 NNT LRRC41 MAST4 GDI1 GOT1 MYL6 SLC25A16 KCNIP2 IRF4 FBXO44 RASD2 ABCD1 TM7SF2
COPA TSPYL1 CTNND2 SLC35D2 CPQ SRRM3 PLD3 TCN2 LRRC39 GSTM4 STK32A MTRNR2L8 ZNF629 CFAP61 VEGFB LGI3 NCOA4 MMP14 MAP7D2 GSTA3 KCNJ13 FBXO2 GABRP AP5B1 KCNIP3
CRAT APOE MEGF8 OPLAH TECPR2 HELZ2 ST6GALNAC2 RTL8C MXD4 MBP FTH1 SOCS6 SCGB3A2 CTNS MAGED1 SAMM50 POLD4 ADD1 TFAP2A PSMB10 MAP3K11 H2AC6 HLA-A FSTL3 CYP27A1
PTPRU PGLS CABLES1 COX5B ARSA CYB561A3 VEPH1 MUL1 KIAA0513 CRYL1 LRRK1 CAPNS1 PLEC PIGZ MTURN SLC3A2 VPS39 OS9 TP53INP2 SLC7A5 AP2M1 MOB3B TYRP1 MAN2B1 MTRNR2L12
ALDH2 C1orf198 DUSP3 SNX19 CHCHD10 MAN2B2 TSPAN10 PIK3IP1 HSPB1 C19orf12 UQCRC1 MYLK GRN MTRNR2L6 RTF2 CLCN7 CRELD1 OCA2 ECH1 ABR PI4KB TPP1 COXFA4 LDHD CTSD
PTGES2 CTSF TLE5 CERS4 OGDH CUL7 SERF2 CAPN1 BTBD9 ATG2A ADD2 SLC39A13 IDH3G SLC5A10 PBRM1 SIRPA RETSAT SH3BGRL3 AC007326.1 NANS FAM234A TLN1 NUCB1 ZFYVE1 AK1
CTSA MTRNR2L11 ACSS2 DECR1 THRA EPHX1 GALNS NSMF PTGDS CDK15 VAT1 CYP19A1 MAVS NAT16 PPP2R5B SYP GSTP1 ACADS BCAN TIMP2 FAM53B BBS1 OR7A5 COPG1 ESRRA
STAT2 CACFD1 GPR143 TUBA1A KIF1A COX6B1 GABARAP ATP5F1B MTFR1L ALDH1A2 EVC SLC7A4 RHOBTB1 SLC25A23 C1orf122 SPATA20 TBC1D16 MTHFR MINDY1 TANGO2 FN3K ACSF2 SMPD1 GDPD5 TUBB4A

Down-regulated or lower (250):
BLM CCNB2 PAICS CTNNAL1 EXO1 SMC5 SWAP70 NAP1L1 TMX4 NDC80 HELLS ACSL3 SPRY2 MELK ECT2 NES NUP58 CDCA7L CSE1L TYMS U2SURP GJB1 CKS2 PHIP POU3F2
GHR TMPO DEPDC1 SMC4 UBE2C MME ZWILCH CTLA4 TTK RACGAP1 SGO2 NASP DHFR CEP55 SPRR2D INPP5F KIF23 POLR3G KIF18B C1QTNF3 NCAPG2 RIF1 DIAPH3 KIF14 PXK
CCNB1 CCNA2 DEPDC1B SEMA4C RRM1 NEDD9 DUSP6 NCAPG SGO1 RUMY2 SKA2 BUB1B RAD21 ANLN C1orf21 NUSAP1 NEMP1 GPSM2 PTGES3 KIF20B MIMS2 ZC3H13 GNG12 TCERG1 SH2B3
IKBIP HNRNPA2B1 ATOX1 CHEK2 TNFAIP3 HAUS6 PCLAF G3BP1 HJURP CCND1 DDIAS MYC RANBP1 CKAP2L KIF4A MIS18BP1 SMCHD1 LRATD2 FAM107B RASSF3 PTMA CDKN3 ST3GAL6 BRCA2 HMGB1
LIG1 NET1 MND1 DNA2 ATAD2 KIF18A GGH IPO7 CPOX PRPS2 MAD2L1 FANCI CDC7 LMNB1 USP1 ITGA6 PAXBP1 SNX10 CPXM1 EBF3 NUDT4 AHR CENPQ DLGAP5 RP11-673C5.1
TRIP13 ARHGAP18 ITGB3BP MICAL2 ESPL1 PRIM1 KAT2B FABP7 PTPRZ1 CIP2A CENPW GAS2L3 HNRNPC SHCBP1 SNRPA1 NUP107 CPAP NUCKS1 HMMR SPRY4 PBK CEMIP2 KNL1 CIT HEY1
PRR11 MYBL2 RMI2 CENPU HNRNPA1 KIF11 CDCA2 BIRC5 LDB3 SASS6 ARHGAP11A PSIP1 PRC1 SCML1 SKA3 HMGB2 FANCD2 INPP4B CKS1B FUBP1 CROCC PTTG1 MAP2 RFC3 PCNA
ETV5 CENPE CDK1 ORC6 ASPM CNN3 NCAPD3 EIF1AX DUSP4 NUF2 EXOSC8 TOP2A PLK4 PEG10 VGF KIF22 FIGNL1 EEIG2 NCAPH BRCA1 ACTN1 CDC45 ARHGAP19 SDC3 ANP32E
XRCC2 DBF4 HMCN1 TAF1D RFC4 KIF2C H2AZ1 RAD18 CENPH BUB1 LBR POLQ TNFRSF19 ARHGAP29 SYNJ1 TOPBP1 ETV4 GOLGA7B TRIM48 POLE LSM5 CENPF VRK1 TPX2 SPAG5
CREM TICRR NSD2 GLO1 BRIP1 EPHA2 HMGA2 MCM2 IVNS1ABP LRP4 RUBCNL ESCO2 ETV1 IL6R EME1 MCM7 KNTC1 KIF15 SHISA2 CENPK MCM3 DEK RAD51AP1 HPRT1 MKI67

Gene set: Ahr Directs Braf Metastastic GSE104869 4
Study: GSE104869
